Organism: Homo sapiens
Source: Enrichr library RNAseq Automatic GEO Signatures Human
Set type: genes differentially expressed between conditions of a GEO RNA-seq study

Up-regulated or higher (250):
SYT14, SIAH2, ERN1, STX5, ZNF267, CYP1B1, SQSTM1, WNT9A, PDE4DIP, POLR3D, HSPA5, PPP1R15A, RAB5A, ZNF550, PAX8, PNPLA8, UGDH, LRAT, IL24, TXNL4B, ESM1, RP11-466G12.2, TMC7, RIPK2, PLK3,
COG3, HERPUD1, MOB3C, TNFAIP3, TNFRSF10B, SEMA7A, RB1CC1, ZNF513, DCUN1D3, IPMK, TICAM1, XBP1, SNX9, HSPB8, JMY, PROSER2, DUSP10, KLF7, SACK1G, LIF, CALB1, DAGLB, MEF2D, RFFL, ZXDB,
LARP1B, GJA3, FBXO32, SUCO, SETX, CDKN1A, ZNF622, PLCXD2, NAMPTP1, SSUH2, NEDD4L, BMS1P10, CHIC2, CPEB4, TMEM167B, IFRD1, SYNC, ELF1, ZBTB43, TFPI2, SLC6A6, BMP2, TMED7-TICAM2, KLF3, PLEKHM2,
MBNL2, CEBPB, PIWIL2, SLC44A3-AS1, INPP5A, RICTOR, NDRG1, ZBTB21, PIM3, RELB, RIOK3, ARL5B, IL11, SMG1P3, HIVEP2, RBM46, KLF5, THAP2, JARID2, NABP1, CXCL8, BBC3, CREBRF, ATF4, PTGS2,
CD55, KDM6B, TFPI, MXD1, RNMT, ZNF140, SEC24A, ZC3H12A, HRH1, RP11-465B22.3, AMMECR1L, KLF13, PLEKHF1, RLF, HHLA1, GABARAPL1, ITPRIP, TSPYL2, KDM6A, CHMP1B, HDAC9, TMCC3, MAFK, CXCL2, CXCL3,
STC1, YOD1, USP3, STX3, IL33R, AKAP17A, TES, FAM180A, MED15, SRGAP1, MDM2, SERPINB2, TBC1D15, EIF1B, EIF2A, DORIP1, SNX16, IRAK2, CLK3, ZDBF2, CYLD, SESN2, PSEN1, FTH1, ZNF189,
SFN, HES7, IGFBP3, IKZF5, MIS12, CCDC9, DUSP5, TAX1BP1, SLC38A2, GEM, RGS3, MACO1, SP8, YPEL5, LBH, LSMEM1, ZSWIM4, RNF44, RORA, WRN, CBLB, NR1D1, AC141586.5, SGMS2, DUSP8,
ARHGEF4, FNIP1, DEDD2, CSF2, PMAIP1, AC093616.4, MMP1, GJB3, FOXA1, C11orf96, ZFAND2A, CLCF1, DNAJB9, RPSAP52, BTG1, MUC5AC, ATF3, ARID3B, BACH1, DUSP16, HBP1, RGS16, ZNF562, NFIL3, MYH13,
EIF1, EIF2AK3, SLU7, DYRK3, CSGALNACT2, KLHL28, FLCN, MARK3, SAMD4A, SMOX, IL6ST, CDK17, ATG14, MAP1LC3B, PLEKHM1, MAST4, NFKBIB, ACBD3, PRRG1, INHBA, PPP1R15B, ANKRD37, SPAG9, COX19, CCN3,
TRIM8, RND3, KITLG, CCNA1, HMOX1, IRF2BP2, ENTPD7, FHL2, PNRC1, MTMR11, CLINT1, ZFAND3, GADD45A, NAMPT, INPP1, DDIT3, CNST, ZBTB38, AREG, SNX25, NCOA3, RYR2, STX11, LHFPL2, JMJD1C

Down-regulated or lower (250):
SLC37A4, CMTM7, IGSF3, PTGR3, ID1, CERKL, SGCB, UBAC1, TRIL, F2RL1, SRD5A3, KIF22, NDC1, SOX12, TMEM109, GBA1, MANEA, COL4A1, VOPP1, PAQR4, BRCC3, BIN3, CISD3, MRPS34, TFDP1,
ADAT1, CHID1, SLC35G1, PRAME, FZD4, BTBD6, PRPF38A, DSCC1, CORO2A, CTXN1, PCDHB5, C8orf58, MCM3, SPOUT1, B4GAT1, FAABTP, INAVA, EI24, ELAC1, CBX2, RNF157, VIT, ALDH1B1, B3GLCT, MCAM,
TOR3A, SHMT1, GLI2, CSTF2T, GOLM1, LZTS1, MOCS2, FAM86DP, RMI1, RAB11A, B4GALNT1, CARHSP1, AASDHPPT, DIXDC1, EIF4EBP2, SUFU, FNTB, AGPS, HAPLN1, CNP, UBTF, SPARC, PABIR2, NAA40, TMEM121,
GINS4, HEATR3, IMPA2, ZNF512B, CDS1, ENDOD1, CDK2AP1, RNASEH2C, GAS2L1, WDHD1, PCYT2, NUP210, PMPCA, EFEMP1, HPS6, SPC25, LUM, GLRX5, CHST14, KBTBD6, TXK, CTDSPL, PRMT7, PEX11B, B3GALT2,
SNN, LAMB1, CRISPLD1, PIP4K2B, SSBP4, CD99L2, SCAMP5, PHLDB2, TRIB2, TMEM177, SPATA33, HOXB8, CENPI, LEF1, AFAP1L2, POLR3H, SLC35B2, RPUSD3, UBP1, SMAD6, BTD, MAZ, TSFM, UROS, SURF2,
SHROOM2, LMNB1, EEIG2, AGPAT1, KIF15, SKP2, ST3GAL5, TRIP13, NEURL1B, LOXL2, TCF19, PTPN3, LRPAP1, NUDT21, WDR77, ABCB10, NME4, SNX18, USB1, SPIN4, KIFC1, PPT1, ID3, TMEM164, ACTB,
URM1, RABL6, ARHGEF26, CASP2, PCYOX1L, RNF145, F2R, KIF20A, MMP2, DLX1, CDCA7, SPC24, KIAA1586, AKT2, KANK2, PHLDB1, RBM4B, ALG6, UXS1, CEP78, UGT8, DAGLA, MXD3, DHCR24, FAM217B,
FIGNL1, SNRNP25, TRAM1L1, FANCD2, MSRB1, ICMT, TMTC4, SCARB1, EARS2, JPT2, IGFBP5, PGAM1, SLC25A15, RAB7B, ENC1, SLC26A2, ZDHHC3, CIITA, COL5A2, CDKN2C, ERBB3, ADISSP, RRP36, CSTF1, LY6E,
RBBP9, HR, VTI1B, POU3F2, JPT1, ENG, BRI3BP, HOXB7, CALM3, CCNF, GALNT11, SLC5A6, GJA5, PYGO2, AADAT, SMO, SEPHS1, ADORA1, FOXRED2, PTPN18, PRXL2B, FBXO9, GINS1, CDON, LIMCH1,
P2RY1, ANP32A, FGF13, VPS26B, CD1D, H2AX, NAPEPLD, RCC2, LBR, COL9A2, MIR1915HG, PCDHB2, C1orf216, POC1A, IFT70B, PRP4K, EXTL1, DAG1, PTDSS1, ERGIC1, SLITRK5, PTGFRN, ITGA4, CNIH2, TMEM98

Gene list: A375 Dying Immunogenic Non GSE163377 3
Study: GSE163377
